Gene list: Thioridazine-63 mg/kg in Corn Oil-Rat-Heart-1d
Species: Rattus norvegicus
Database: Enrichr library DrugMatrix
Set type: genes differentially expressed in rat or human cells and tissues after a compound
Resource: https://ntp.niehs.nih.gov/drugmatrix/

Up-regulated or higher (331):
Acaa2, Acads, Acsl1, Actn2, Adi1, Adora3, Afg3l2, Aifm1, Ak3, Aldh6a1, Ankrd10, Ankrd13c, Aopep, Apoo, Araf, Arf4, Arf5, Arl2bp, Arl8b, Atad1, Atf3, Atp2b1, Atp5f1c, Atp5f1d, Atp5mc1,
Atp5pb, Atp8b2, Bacc1, Bcr, Bles03, Bola3, Brms1, Btg2, Cacna2d1, Canx, Capn15, Casq2, Cavin1, Cavin3, Ccdc141, Ccdc47, Ccn2, Ccng1, Cd74, Cert1, Cggbp1, Chst10, Ciao2a, Cidea, Cipc,
Cisd2, Clcn1, Clk3, Col6a3, Commd8, Cox14, Cox7a2l, Cox8b, Cpt1b, Crym, Cs, Cstb, Cycs, Cyp1a1, Dab2ip, Dapk1, Decr1, Dlat, Dnaaf9, Dnaja2, Dnajc9, Dnpep, Dohh, Dram2, Dus1l,
Dusp7, Dync1li2, Dynll2, Dyrk2, Ece1, Echs1, Eef2, Eef2k, Eif2s1, Eif3a, Eif4a1, Eif5b-ps1, Faap24, Fam111a, Fam162a, Filip1, Fitm2, Flt4, Fmc1, Fth1, Fundc1, Fyttd1, Gabarap, Gatad2a, Gdi2,
Ghdc, Gja1, Glod5, Golga4, Got2, Grn, Grpel1, Gspt1, Habp4, Hadh, Hand1, Hao2, Hdip1, Hip1, Hipk1, Hipk2, Hmga2, Hmgn1, Hprt1, Hrc, Hspb6, Hspb7, Hspe1, Ibsp, Id1,
Igfbp6, Immt, Inhbe, Ints13, Isg20l1, Itgb1, Itgb1bp2, Ivd, Kank1, Kcna2, Kcnt1, Klc1, Klhl41, Kmt2b, Lamtor2, Larp4b, Ldb3, Ldhal1, Lhfpl6, Lman1, Lmcd1, Lmod2, LOC100125365, Lrrfip1, Lsm5,
Ltbp4, Lum, Mapk1, Marchf6, Med1, Med20, Mfn2, Mgat3, Mmrn2, Mob4, Mpc1, Mrpl11, Mrpl16, Mrpl32, Mrpl42, Mrpl43, Mrps28, Mrps30, Mrps35, Mrps5, Msi2, Mtch2, Mtx2, Myadm, Myadml2,
Mybpc3, Myh9, Myl3, Myo9b, Napa, Ndrg4, Ndufa10l1, Ndufa5, Ndufb11, Ndufb5, Ndufb8, Ndufv2, Nek9, Nfib, Nit2, Nlgn2, Nme1, Nptxr, Nrbp2, Nxph3, Obscn, Osbp, P4ha2, Pabir1, Pacsin2,
Pacsin3, Palm2akap2, Pcbp1, Pcbp4, Pcca, Pcmtd2, Pdk1, Pdlim3, Pdlim4, Pdp1, Pecr, Perp, Pip5k1b, Pitpnb, Plec, Plekha1, Popdc2, Ppm1a, Ppp2cb, Ppp2r1b, Prodh1, Prpf6, Psg19, Psma1, Psma4,
Psma5, Psma6, Psmb4, Psme2, Pth2r, Ptpn11, Pxmp2, Pxmp4, Qki, Rab11a, Rab28, Rab5if, Rapgef5, Rbis, Rcan2, Rela, Rere, Rmdn3, Rnasek, Rnf10, Rpf2, Rpl10, Rpl10a, Rpl23, Rpl39,
Rpl6, Rpp14, Rps11, Rps19, Rps20, Rps6, Rpsa, Ryk, Sar1b, Schip1, Selenoi, Selenow, Septin9, Serbp1, Sert1, Sfr1, Sirt5, Slc38a2, Smad5, Smap2, Smim26, Smim7, Snrnp27, Snrpb, Snw1,
Sod2, Sox18, Spink8, Src, Srsf11, Ssbp3, Ssh3, Ssr2, Ssr3, Stn1, Strap, Sub1, Dst, Tacr1, Tagln, Tardbp, Tceal8, Tfam, Tfg, Tfrc, Tigar, Timm8a1, Tmed2, Tmem126a, Tmod1,
Tmod3, Tmpo, Tnfrsf12a, Tnni3, Tnnt2, Tnrc6a, Tns1, Tomm20, Tpd52l1, Tpm4, Trappc2, Tsc22d1, Tsc22d4, Ttc1, Ubald1, Ube2b, Grp, Uty, Vdac2, Vegfa, Vps51, Vwf, Wbp2, Wdr18, Wdr41,
Zbtb7a, Zfp36l1, Zfp36l2, Zfp598, Zfp91, Zfx

Down-regulated or lower (269):
Acadl, Acadm, Acadvl, Acox1, Acta1, Adam15, Adamtsl4, Adprhl1, Agrn, Akr1a1, Akt2, Alas2, Aldh3a2, Alox15, Anapc11, Ankmy2, Anp32e, Ap2m1, Apoe, Arhgap21, Arid2, Atp1b1, Atp5mc2, Atp5mc3, Atp5po,
Atp6v1c1, Babam2, Bckdhb, Bri3, Bsg, Btf3, Bzw2, C1h9orf85, C1qbp, Calm2, Calm3, Card19, Ccdc80, Ccl5, Cd36, Cd63, Cdc42, Cdv3l1, Chchd3, Chkb, Chmp5, Cisd1, Cisd3, Clu, Cnppd1,
Cops4, Cops9, Coq10a, Coq3, Coq7, Cox10, Cox17, Cox18, Cox5a, Cox7b, Cr1l, Crat, Csde1, Ctbp1, Dcn, Dctn5, Ddc, Ddi2, Ddit4l, Depp1, Dhrs1, Dhrs11, Dkk3, Dlc1, Dmac1,
Dock9, Dsp, Dynll1, Egln1, Ehd2, Eif4ebp1, Emc2, Enc1, Fabp4, Fam20c, Fblim1, Fh, Fhl2, G0s2, Gclm, Gfm1, Glul, Gnb1, Gpc1, Gpihbp1, Gpx3, Guk1, H1f0, Hadhb, Hltf,
Hspa5, Hspa8, Idh3g, Ifngr1, Inha, Ip6k1, Irf7, Itga7, Itm2c, Jtb, Kansl2, Klc4, Klf6, Klf9, Kmt5a, Lamp1, Lamtor1, Ldha, Ldhb, Lgals3bp, Lrg1, Lrpprc, Lsm10, Macrod1, Man1c1,
Mbd3, Mcrip2, Mdh1, Mdh2, Mfn1, Mgp, Micos10, Miga2, Mlip, Mmp14, Mpp1, Mpst, Mrfap1, Mrpl28, Mtpn, Mylk3, Nap1l4, Ndufaf8, Ndufb10, Ndufb7, Nedd4, Nedd8, Nek7, Ngdn, Nme2,
Nnt, Nomo1, Osbpl9, Park7, Pccb, Pcolce, Pde4dip, Pdrg1, Penk, Pgam1, Pgk1, Phldb1, Phpt1, Pkig, Pla2g5, Plat, Plekhf1, Plpp7, Pmvk, Pnpla2, Pnrc1, Pole4, Postn, Ppa1, Ppif,
Ppp1cc, Ppp1r3c, Ppp3ca, Prdx1, Prdx2, Prph, Prps1, Psmb7, Psmc2, Psmd11, Psmd13, Psme1, Psme4, Psmg1, Ptp4a3, Pts, Pttg1ip, R3hcc1, Rab11b, Rack1, Ramp2, Retsat, Rexo2, RGD1561181, Rheb,
Rhot1, Rnf114, Rnpep, Rpl29, Rpl32, Rps3a, Rps8, Rrad, Rsad2, Rtl8a, Rxrg, Sae1, Samm50, Scn7a, Scp2, Sdhb, Sdhd, Selenop, Senp5-ps1, Slc12a7, Slc25a3, Slc25a4, Slc35f5, Slc4a3, Snn,
Sod1, Sorbs2, Sparc, Specc1l, Sptbn1, Srsf5, Stx4, Sumo3, Tcf4, Tgm2, Timm17a, Tjp1, Tle5, Tmcc2, Tmem38a, Tmem50a, Tmem50b, Tmem82, Tnfsf12, Tprg1l, Tpt1, Trap1, Trim63, Trim72, Tspan12,
Tspan3, Ttn, Tubb4b, Tubb5, Txnip, Tyrobp, Uap1l1, Ubqln4, Ugp2, Uqcrc2, Uqcrh, Vdac3, Vegfb, Vim, Wdr83os, Xirp1, Yaf2, Ybx1, Ywhah
